Experiment: SLNCR1 experiment 235
Species: Homo sapiens
Database: LncRNA2Target, expression changes after lncRNA knockdown or overexpression

Genes that go up (172):
IL6R, CREM, KCNQ5, ANKS1A, LTA4H, MLEC, SLC39A9, MYH9, SLC5A4, PPFIA1, ATG12, PNPLA4, ST8SIA5, TPR, TFRC, MAP1A, AQP4, SACM1L, WIPI2, AKR1E2, TUBAP2, OPN1SW, CD99L2, PAPOLA, GNL1,
FNDC3A, LIMD1, KDM7A, NCALD, SPATA2, ALG1L6P, SLC25A44, C9orf50, AKAP9, ARHGAP32, UPK1B, KTN1, ZNF812P, STARD6, TBC1D16, ERLIN2, SPRY4, MIR4449, NHLRC2, GOLM1, SWINGN, GSPT1, CAMK2D, DM1-AS, STPG1,
ALG9, FUCA1, ATP11B, NUCKS1, SOD2, HAR1A, PCNX1, PLD2, BDH1, SLC25A41, ME2, ANKRD40, TRIM23, PIK3AP1, CLIC4, ANO5, SMG1P6, DYNC1H1, HK2, GABRR2, PKP3, CPEB1, WASL, OSBPL8, GALNT7,
MTRR, RNF20, PIGK, SNORA26, SUDS3, CABCOCO1, HDAC3, ROCK2, KLK10, TM6SF2, ARB2A, GCLM, DDX39B-AS1, KLHL22, WASHC5, LINC00689, TEX10, HOMER3-AS1, ADCY1, PRKAR2A, PDE3B, SPCS3, CILK1, RBMS1, CTDSP1,
CMPK1, NDC1, STRN, GRIA4, WWC3, ARID5B, SNX18P13, AKT3, MYO10, F2RL1, BLMH, DENND4C, IPO8, NTMT2, HSPB8, CDK8, NFKBIE, CC2D1B, SMG7, SLC39A5, CDC42P4, RN7SL405P, TRIT1, OVCH1-AS1, HACL2,
POMK, POR, CELF2, COASY, MC3R, TNRC6C, NPEPPS, GTPBP1, CLNK, MS4A6A, NCSTN, THEM4, XPO1, SLC5A6, WDFY1, SEPTIN8, PAK2, DLSTP1, RUBCN, CIMIP5, NINJ2, PYCARD-AS1, MAGEA4, MOB1A, TMUB2,
G3BP1, PDS5A, EMC2, INTS3, TRIM37, TMEM131, SMIM3, PCDHA2, RPS7P14, RNF141, SEC62, C1QTNF9B, ITGAV, ZNF256, RETREG1, LINC01902, PAGR1, ITGA6, INIP, CCDC54, RNF222, NOLC1

Genes that go down (206):
OXGR1, CMAHP, ROBO1, RNU4-23P, SLC52A1, SNRPCP9, LINC01670, MIR4324, TRAF5, PCNPP5, BMPER, AHSA1, LINC02535, GOLT1B, NRAS, GASK1B, OR2A25, VSIG8, GRM4, CTDSPL, ADSS2, CBLIF, LINC01127, LASP1, RNU6-879P,
IKBIP, F7, RPS19P3, EXOSC6, LAGE3P1, HNRNPDL, RBM24, CEP15, PKMYT1, NIBAN1, DLGAP2, MBOAT7, E2F3-IT1, FOXL2, SLC26A3, SNORD7, LDHAL6FP, MIR193A, LAD1, LINC01018, ECE1, WDR45, FAM91A3P, HSPA8P5, NMT2,
MT-TL1, POP7, FASN, SGTA, JUN, HMGN1P35, DAAM2, LDLRAD4-AS1, CPSF4, HNRNPCP2, PA2G4P6, SLC6A8, KLHL2P1, ERAL1, MIR765, ELL2, HACD3, INSM2, CSNK1G2P1, GATA6, MAPKAPK3, MTCO3P29, ZDHHC4, MIR10B, ADAM19,
ARMCX3-AS1, REEP4, RNA5SP379, MIR132, CNN2, PRDM12, TNNT2, CYP51A1P1, FN1, R3HDM4, MORF4, PLIN2, ORC6, FCRL2, RN7SL48P, CCDC71L, MARK2P17, MARK3P3, R3HCC1, RAB6D, LINC00528, AGPS, P2RY13, C1QBPP2, MIS18A,
NDUFC2, SNORD37, LINC01044, C16orf46, PCCA-AS1, MTCO1P31, RBBP4P1, GADD45A, ENSAP2, ASAP1, RCC1, LINC00595, PLPP1, LINC02154, SCIN, NFE2L1, GPR52, EPYC, ZNF765, RPS20P33, SLC15A1, MIR4502, PITPNA, ERF, RNU6-100P,
TPM1, RYK, ANKRD20A18P, CSNK1A1P1, TUBB8P2, DUSP15, XBP1, CCDC86, RNU1-103P, DESI2, DRAM1, SPMAP2, MIR6767, POP4, OTX1, COMMD9, RNU7-3P, LEP, RPF2P1, STIP1P3, F2R, HSPA8P19, COX6B2, EHD1, TNFRSF10B,
SERPINH1, RUNX2-AS1, SRPK2, TPT1P13, MBD2, ADCY7, ADAMTS7P4, LINC01159, CEBPZ, TM6SF1, MIR6738, B3GNT8, CCN5, KCNAB2, MIR421, LHFPL5, RPS6P8, PSG8-AS1, HMGA1P4, MIR579, RNU6-1255P, BLACE, TRIM40, FLRT2, SNAPC2,
IGSF22, CEMIP2, RNA5SP123, HNRNPA3P11, RNF113B, LINC01535, RNU1-124P, DBN1, C12orf56, PTPN7, GPR22, HNRNPA1P68, NDUFB9P2, HEY2, LMNB2, LDLR, EEF1A1P10, SDK1, CCN3, TMEM165, FAM117A, ABCA12, CHTOP, LINC01411, S100A14,
GTF3C2-AS1, SRGAP2-AS1, MIR6776, CRIM1, TTC39A, SEPTIN7P3
